Gene set: LJP007 HT29 24H-AZD4547-10
Species: Homo sapiens
Database: Enrichr library LINCS L1000 Chem Pert
Set type: genes differentially expressed after treatment with a drug or compound
Resource: https://clue.io/

Up-regulated or higher (102):
ACKR3, AFF1, AGR2, ALDOC, ANOS1, APOD, ARMCX1, ARMCX3, ATP1A2, AZU1, BASP1, BCL11A, BHLHE41, CAPG, CCPG1, CD55, CELF2, CEP350, CHAC1, CHIC2, CITED2, CLCN4, CLIC3, COL11A1, COL9A2,
CRELD2, CST3, CYBA, DMTF1, DST, ENO2, ERAP1, FBN2, FOXD1, FOXN3, FOXO4, GADD45B, GALNT6, GNAI1, GOLGA8A, GRAMD2B, GRN, HACD1, HLA-DQA1, HSD17B11, IDS, IKZF1, IRAG2, IRF9, IRS1,
ISG15, KCNJ16, KDELR3, LCN2, LOX, LPIN1, LYZ, MAGED1, MAN2A1, MAPKAPK3, MDM2, MEF2C, MVP, NEU1, NIBAN1, NOTCH2NLA, NR4A2, NUPR1, PACSIN3, PHGDH, PHIP, PHYH, PIK3R1, PLAC8, PPP1R3C,
PROM1, PXDN, RNASE3, RSRP1, RUNX1, SLC6A14, SLC7A11, SMYD3, SOX9, SPP1, SQSTM1, STC1, SULT1A1, SVIL, TCN1, TF, TFF1, TIMP1, TOB2, TPP1, UCP2, VEGFA, VIM, WIPI1, YPEL5,
YTHDF1, ZNF91

Down-regulated or lower (74):
- ACAT1 (acetyl-CoA acetyltransferase 1)
- ACOT7 (acyl-CoA thioesterase 7)
- ADH1B (alcohol dehydrogenase 1B (class I), beta polypeptide)
- AUTS2 (activator of transcription and developmental regulator AUTS2)
- BIRC5 (baculoviral IAP repeat containing 5)
- C7 (complement C7)
- CCNA2 (cyclin A2)
- CDC20 (cell division cycle 20)
- CDC42EP3 (CDC42 effector protein 3)
- CDK1 (cyclin dependent kinase 1)
- CENPU (centromere protein U)
- CKS1B (CDC28 protein kinase regulatory subunit 1B)
- CKS2 (CDC28 protein kinase regulatory subunit 2)
- COL6A2 (collagen type VI alpha 2 chain)
- CRIP2 (cysteine rich protein 2)
- CSE1L (chromosome segregation 1 like)
- CXCL12 (C-X-C motif chemokine ligand 12)
- DCK (deoxycytidine kinase)
- DDX10 (DEAD-box helicase 10)
- DEK (DEK proto-oncogene)
- EPHA3 (EPH receptor A3)
- EZH2 (enhancer of zeste 2 polycomb repressive complex 2 subunit)
- FEN1 (flap structure-specific endonuclease 1)
- GINS2 (GINS complex subunit 2)
- GRWD1 (glutamate rich WD repeat containing 1)
- HMGB2 (high mobility group box 2)
- HPRT1 (hypoxanthine phosphoribosyltransferase 1)
- HSPD1 (heat shock protein family D (Hsp60) member 1)
- HSPH1 (heat shock protein family H (Hsp110) member 1)
- IGF1 (insulin like growth factor 1)
- IGFBP2 (insulin like growth factor binding protein 2)
- JMJD6 (jumonji domain containing 6, arginine demethylase and lysine hydroxylase)
- KPNA2 (karyopherin subunit alpha 2)
- MAD2L1 (mitotic arrest deficient 2 like 1)
- MAL (mal, T cell differentiation protein (MAL blood group))
- MALL (mal, T cell differentiation protein like)
- MCM4 (minichromosome maintenance complex component 4)
- MRPS12 (mitochondrial ribosomal protein S12)
- NELL2 (neural EGFL like 2)
- NME1 (NME/NM23 nucleoside diphosphate kinase 1)
- NPY1R (neuropeptide Y receptor Y1)
- NR2F2 (nuclear receptor subfamily 2 group F member 2)
- PAICS (phosphoribosylaminoimidazole carboxylase and phosphoribosylaminoimidazolesuccinocarboxamide synthase)
- PBK (PDZ binding kinase)
- PCNA (proliferating cell nuclear antigen)
- PDLIM1 (PDZ and LIM domain 1)
- PGAM1 (phosphoglycerate mutase 1)
- PIMREG (PICALM interacting mitotic regulator)
- PLK1 (polo like kinase 1)
- PLS3 (plastin 3)
- PSMG1 (proteasome assembly chaperone 1)
- PTGER2 (prostaglandin E receptor 2)
- QDPR (quinoid dihydropteridine reductase)
- RARRES2 (retinoic acid receptor responder 2)
- RFC2 (replication factor C subunit 2)
- RFC3 (replication factor C subunit 3)
- RRM1 (ribonucleotide reductase catalytic subunit M1)
- SERBP1 (SERPINE1 mRNA binding protein 1)
- SFRP1 (secreted frizzled related protein 1)
- SLBP (stem-loop histone mRNA binding protein)
- SNRPB (small nuclear ribonucleoprotein polypeptides B and B1)
- SUV39H1 (SUV39H1 histone lysine methyltransferase)
- TAGLN2 (transgelin 2)
- THBS1 (thrombospondin 1)
- TM9SF3 (transmembrane 9 superfamily member 3)
- TOP2A (DNA topoisomerase II alpha)
- TRIP13 (thyroid hormone receptor interactor 13)
- TSPAN4 (tetraspanin 4)
- UBA2 (ubiquitin like modifier activating enzyme 2)
- UBE2C (ubiquitin conjugating enzyme E2 C)
- UBE2S (ubiquitin conjugating enzyme E2 S)
- UTP18 (UTP18 small subunit processome component)
- XPO7 (exportin 7)
- YKT6 (YKT6 vesicular SNARE protein)
